# ABL1

Organism: Homo sapiens
Source: Harmonizome dataset CM4AI KOLF21J CRISPRi Gene Perturbation Atlas
Set type: gene perturbation
Association: gene-gene perturbation associations by differential expression of gene A following perturbation of gene B
Measurement: gene expression by RNA-seq

ABL proto-oncogene 1, non-receptor tyrosine kinase. This gene is a protooncogene that encodes a protein tyrosine kinase involved in a variety of cellular processes, including cell division, adhesion, differentiation, and response to stress. The activity of the protein is negatively regulated by its SH3 domain, whereby deletion of the region encoding this domain results in an oncogene. The ubiquitously expressed protein has DNA-binding activity that is regulated by CDC2-mediated phosphorylation, suggesting a cell cycle function. This gene has been found fused to a variety of translocation partner genes in various leukemias, most notably the t(9;22) translocation that results in a fusion with the 5' end of the breakpoint cluster region gene (BCR; MIM:151410). Alternative splicing of this gene results in two transcript variants, which contain alternative first exons that are spliced to the remaining common exons. [provided by RefSeq, Aug 2014] (NCBI Entrez Gene Database, 25)

Increased expression (236):
GPR26 TCERG1L LRRC32 SLC2A2 ITGB7 GOLGA6A LY6H SP100 CCDC121 TRAF3IP3 POU5F2 PADI6 GLUD2 FMR1NB PRM1 TUBA3D GOLGA8N SLC10A6 ARHGAP20 CYP26C1 OR8A1 OR2A25 OR52A5 ZNF208 MAGEB10
FPR2 IGFL2 SLC22A10 WEE2 NTRK2 NTRK1 SLC6A3 ZNF492 TRIM10 MAGEA2 SLC9C2 ADAMTSL5 MGARP UMODL1 CPB1 F2 DPPA3 CRYGA ATOH1 SP7 AIRE PCDHB1 TM4SF1 SLC25A45 SKOR1
PTH2 SCNN1G ATP1B4 GYPB C19orf67 MYO1A LIPC SAXO5 CD300LF CCER2 ALX4 ADGRG3 PKD2L1 GPR37L1 GCSAM IMPG1 ARL14EPL OPRM1 ST6GALNAC2 LY6S-AS1 NOTCH2NLB OOSP4B MINDY4B GASK1B CPHXL2
H3-5 H2BC1 MCHR1 CSAG1 NDP CCDC42 MSX1 C10orf67 NR1I3 ANXA13 CKM WNT11 PTGDR2 ARL5C PCDHA8 FAM90A11 PRRT4 PRG3 COX8C MSH3 OOSP1 IL1RN RGS21 PGLYRP2 MYOC
CREB3L3 PCDHA2 TMC3 FNDC9 LHX9 HSPB7 CGB7 RSPH10B TSPAN32 SPEF1 PCDHGA2 P2RY13 ANKRD33 CLEC18C PLGLB2 IL19 CFAP126 PAGE4 GPR50 ALAS2 MYF6 PLCD4 EFCAB3 KLHL1 HGFAC
ETNPPL TAS2R50 PHOSPHO1 TRIM50 UGT2B10 TMEM150B SLC52A1 HELT GALNT15 SLC51B FSHR CHRNA2 RNASE6 NT5C1B FGF7 FGB PDCD1LG2 AGAP2 GPAT2 CHRNA10 SLC6A20 SLC22A7 SYNGR4 GRM6 CFHR4
GSC2 FKBP1C PF4V1 NKPD1 OR51I2 CEACAM21 RAB7B COL6A5 OXER1 MPC1L ASCL5 PRG2 MLC1 P2RX7 GPX8 UACA CCNI2 METTL14 ROR2 MAGOHB SHPK UBAP2 IDH1 DEPDC1 KRI1
VPS72 MORC3 FGD2 SLC8B1 IPO4 SRPK1 PHACTR4 POLR2L SH3GL3 POGZ ECI1 COG3 CNIH2 PCDH11X EEF1AKMT1 ZNF71 MYO1D SLC2A9 SDR42E2 PRDM16 SGCG FERMT3 SCG3 HPCAL4 DDX43
ZBED5 PPP2R5D MTRF1L PNKP SFSWAP NEU3 PDZRN3 ZNF35 TBC1D25 CPQ ACBD6 BRD1 PCDHGA6 TSPYL5 REXO1 MRFAP1 INO80D ZNF771 ZBTB6 TSPAN3 PDE4B SURF4 HERC6 RBM46 UBTD2
BRIP1 SMARCA4 MAF1 PDHA1 GRTP1 LDLRAP1 RBL1 PAK4 KATNBL1 FAM107B SLMAP

Decreased expression (114):
- ARHGEF33 (Rho guanine nucleotide exchange factor 33)
- SLA2 (Src like adaptor 2)
- LTB4R (leukotriene B4 receptor)
- ADGRD1 (adhesion G protein-coupled receptor D1)
- SUSD2 (sushi domain containing 2)
- TMEM191C (transmembrane protein 191C)
- TNFAIP3 (TNF alpha induced protein 3)
- RUFY4 (RUN and FYVE domain containing 4)
- AQP4 (aquaporin 4)
- GPD1 (glycerol-3-phosphate dehydrogenase 1)
- B3GALT2 (beta-1,3-galactosyltransferase 2)
- GFAP (glial fibrillary acidic protein)
- SCGN (secretagogin, EF-hand calcium binding protein)
- SLC25A52 (solute carrier family 25 member 52)
- ARHGAP36 (Rho GTPase activating protein 36)
- WFDC1 (WAP four-disulfide core domain 1)
- MS4A13 (membrane spanning 4-domains A13)
- ANGPTL8 (angiopoietin like 8)
- LOC390937
- PCDH8 (protocadherin 8)
- EFCAB12 (EF-hand calcium binding domain 12)
- MOGAT3 (monoacylglycerol O-acyltransferase 3)
- TMEM225B (transmembrane protein 225B)
- PTPN22 (protein tyrosine phosphatase non-receptor type 22)
- SCRG1 (stimulator of chondrogenesis 1)
- ASB14 (ankyrin repeat and SOCS box containing 14)
- SLC6A13 (solute carrier family 6 member 13)
- KISS1R (KISS1 receptor)
- KLHL31 (kelch like family member 31)
- ADAMTS4 (ADAM metallopeptidase with thrombospondin type 1 motif 4)
- ZNF285 (zinc finger protein 285)
- MAST3 (microtubule associated serine/threonine kinase 3)
- NDUFAF5 (NADH:ubiquinone oxidoreductase complex assembly factor 5)
- CEP55 (centrosomal protein 55)
- BEX5 (brain expressed X-linked 5)
- EPB41L3 (erythrocyte membrane protein band 4.1 like 3)
- VEGFC (vascular endothelial growth factor C)
- PRR19 (proline rich 19)
- LYSMD2 (LysM domain containing 2)
- LAT (linker for activation of T cells)
- IPPK (inositol-pentakisphosphate 2-kinase)
- KDM5B (lysine demethylase 5B)
- KDM6A (lysine demethylase 6A)
- USP19 (ubiquitin specific peptidase 19)
- TRHDE (thyrotropin releasing hormone degrading enzyme)
- HDHD2 (haloacid dehalogenase like hydrolase domain containing 2)
- GPATCH4 (G-patch domain containing 4 (gene/pseudogene))
- AFAP1L2 (actin filament associated protein 1 like 2)
- RAMP3 (receptor activity modifying protein 3)
- TBC1D1 (TBC1 domain family member 1)
- IRF2BP1 (interferon regulatory factor 2 binding protein 1)
- FNDC4 (fibronectin type III domain containing 4)
- C22orf23 (chromosome 22 open reading frame 23)
- MYCBPAP (MYCBP associated protein)
- AP1S2 (adaptor related protein complex 1 subunit sigma 2)
- TULP1 (TUB like protein 1)
- NFE2L1 (NFE2 like bZIP transcription factor 1)
- RUMY2 (RUMY family member 2)
- WDR59 (WD repeat domain 59)
- C1R (complement C1r)
- TRIM22 (tripartite motif containing 22)
- LEMD2 (LEM domain nuclear envelope protein 2)
- ALKBH7 (alkB homolog 7, RNA demethylase)
- POLR2J (RNA polymerase II subunit J)
- HAP1 (huntingtin associated protein 1)
- CACNB3 (calcium voltage-gated channel auxiliary subunit beta 3)
- CLPSL1 (colipase like 1)
- TRABD (TraB domain containing)
- HS3ST3A1 (heparan sulfate-glucosamine 3-sulfotransferase 3A1)
- KIAA2012 (KIAA2012)
- RAC2 (Rac family small GTPase 2)
- KLKB1 (kallikrein B1)
- PSORS1C2 (psoriasis susceptibility 1 candidate 2)
- SPATA32 (spermatogenesis associated 32)
- CCK (cholecystokinin)
- CSTF1 (cleavage stimulation factor subunit 1)
- SELENOO (selenoprotein O)
- BRME1 (break repair meiotic recombinase recruitment factor 1)
- ALAD (aminolevulinate dehydratase)
- LDLR (low density lipoprotein receptor)
- SMARCA5 (SNF2 related chromatin remodeling ATPase 5)
- FSCN3 (fascin actin-bundling protein 3)
- RPL7 (ribosomal protein L7)
- YY1 (YY1 transcription factor)
- RPH3AL (rabphilin 3A like (without C2 domains))
- GCNT1 (glucosaminyl (N-acetyl) transferase 1)
- TCIRG1 (T cell immune regulator 1, ATPase H+ transporting V0 subunit a3)
- NNAT (neuronatin)
- SLC16A11 (solute carrier family 16 member 11)
- VSTM2L (V-set and transmembrane domain containing 2 like)
- PTGES2 (prostaglandin E synthase 2)
- SF3B5 (splicing factor 3b subunit 5)
- TWF1 (twinfilin actin binding protein 1)
- ENDOV (endonuclease V)
- PYGL (glycogen phosphorylase L)
- CEP290 (centrosomal protein 290)
- ZNF2 (zinc finger protein 2)
- AGPAT2 (1-acylglycerol-3-phosphate O-acyltransferase 2)
- LONP1 (lon peptidase 1, mitochondrial)
- CDK12 (cyclin dependent kinase 12)
- MPHOSPH9 (M-phase phosphoprotein 9)
- DOHH (deoxyhypusine hydroxylase)
- RGPD8 (RANBP2 like and GRIP domain containing 8)
- GHRL (ghrelin and obestatin prepropeptide)
- PRC1 (protein regulator of cytokinesis 1)
- SLC5A5 (solute carrier family 5 member 5)
- ELP1 (elongator acetyltransferase complex subunit 1)
- SLC9D1 (solute carrier family 9 member D1)
- KIAA1143 (KIAA1143)
- HERC5 (HECT and RLD domain containing E3 ubiquitin protein ligase 5)
- CREB3L4 (cAMP responsive element binding protein 3 like 4)
- GAR1 (GAR1 ribonucleoprotein)
- RALBP1 (ralA binding protein 1)
- SERPINB1 (serpin family B member 1)
